RFXAP
Homo sapiens, Enrichr library LINCS L1000 CRISPR KO Consensus Sigs

Set type: genes differentially expressed after knockdown, knockout, mutation or overexpression of the named gene
Resource: https://maayanlab.cloud/sigcom-lincs/#/Download

Up-regulated or higher (248):
ABCG1, ABCG2, ACTA2, ADAMTS5, AFF1, AHCYL2, AKR1B10, ALOX5AP, AMDHD2, ARL14, ARMCX2, ASAP1, ASS1, ATF3, BCAR3, BCAT1, BCL3, BMP2, BST2, BTG3, CA2, CALCA, CASP10, CASP7, CCL17,
CCN2, CCT5, CD55, CD93, CDA, CDKN1A, CEACAM1, CHAC1, CHRNA1, CHST11, CIAO2B, CLEC2B, CLNS1A, CLTB, COG7, COL4A5, COL5A2, COQ10B, CRABP2, CRK, CRYAB, CTSG, CX3CR1, CXCL8, DCP1A,
DDX21, DDX60, DENND1B, DHRS11, DNAJA1, DNMT3A, DPP8, EDN3, EDNRB, EGR2, EGR3, EMP1, FABP4, FCGBP, FHL2, FIS1, FKBP11, FMOD, FOLR1, FOSL2, FOXO1, GAB2, GCNT3, GLS, GMFG,
GOLGB1, GOLM1, GPM6B, GPRC5A, GRAMD2B, HBEGF, HERC5, HK2, HMOX1, HOMER1, HOXB7, HPS5, HSD11B2, HSP90AA1, HSPA1A, HSPA8, ID3, IER5, IFI16, IFI27, IFI35, IFI44, IFI44L, IFI6, IFIH1,
IFIT1, IFIT2, IFIT3, IFITM1, IGF2BP3, IL11RA, IL1RN, IL32, ISG15, ITGA6, ITM2A, JPT1, KDM6A, KLF6, KPNB1, KRT1, KRT14, KRT16, KRT17, LAMA4, LAMB3, LAPTM4B, LEPROTL1, LGALS3BP, LIF,
LOX, LPL, LRRN3, LY6D, LYPD1, MAFG, MAGEA1, MAGEA3, MAGEA4, MAGEA6, MAN2A1, MATN2, MBOAT7, MCL1, MECOM, MEOX2, MIA, MPPED2, MSX1, MT1E, MT2A, MUC4, MVP, MX1, MX2,
MXI1, NDUFAB1, NEK7, NFATC3, NFKB1, NFKBIA, NR4A2, NR4A3, OAS1, OAS2, OAS3, OASL, OLFML3, P4HA2, PAK1, PARP12, PCM1, PCNA, PFKP, PGAM1, PGF, PGK1, PHACTR4, PHF11, PHLDA3,
PLAUR, PLEKHB1, PLIN3, PLK2, PLP1, PMAIP1, POLD4, POSTN, PPARG, PRDX2, PRSS23, PTH2R, PUDP, RAB11FIP1, RBMS1, RELB, RHOF, RIOX2, RPS27L, RSAD2, RSF1, RUFY2, RUNX3, SAMD9, SCGB1D2,
SCGB2A2, SCUBE2, SEMA3B, SERPINH1, SLC26A3, SLC2A1, SLC2A3, SLC39A6, SLC6A14, SLC7A11, SLFN12, SLPI, SMC1A, SNX11, SOS1, SP110, SPINK1, SPRY1, SRGN, SSBP2, SSPN, SST, STAT3, STC2, STX3,
TAC1, TACC1, TAOK3, TAX1BP1, TENT5A, TIMP3, TMEM140, TNFRSF10B, TNFSF10, TNNC1, TPM4, TRIM22, TRIP6, TSC22D2, UBE2E3, UBE2G2, USP9X, UVRAG, XAF1, ZBTB35, ZC3HAV1, ZKSCAN1, ZMAT3

Down-regulated or lower (248):
ACSL5 ACSM3 ADAMDEC1 ADCY1 AEBP1 AGPAT1 AGR2 AKAP7 ALCAM ALDH1A1 ALDH2 ALDH3A1 ALDH8A1 AMACR AMD1 ANGPT1 AOX1 APLP2 APMAP APOC1 APOD ARHGAP29 ARRB2 ATP8A1 AZGP1
BASP1 BLNK BMP4 C2 C3 C6 C7 CADM1 CALB2 CAPN1 CBFA2T3 CCDC47 CCL19 CD300A CD38 CD52 CD8A CD9 CDC7 CDH1 CDH3 CELSR1 CELSR2 CEP57 CHN2
CILP CLDN3 CLU COBLL1 COPS7A CPA3 CPB1 CPVL CRYM CST3 CSTA CXCL12 CXCL9 DCK DCXR DDAH1 DDX3Y DEGS1 DEPTOR DGKZ DHCR24 DHCR7 DLK1 DPYSL2 DPYSL3
EAF2 EIF1AY EIF5A ELOVL6 ELP5 EPCAM EXPH5 F12 FADS1 FADS2 FASN FGFR3 FMO3 FXYD2 G6PD GABRP GALNT3 GBA3 GJB1 GLB1L2 GLUL GLYAT GNAL GPX3 GRB14
GUCY1A1 GUSB GZMK HADH HIRA HLA-DOB HMGA1 HMGB3 HMGCS2 HMGN3 HOXA10 HOXC6 HS2ST1 HS3ST1 HSD11B1 HSD17B6 HTRA1 ICA1 IDH2 IDO1 IFT27 IGFBP2 IKZF1 INSIG1 IPO13
ITGA8 ITGAE JPT2 KANK1 KDM5D KLK2 KLK3 KLRK1 KRT18 KRT19 KRT8 KYNU LBR LTF LYN LYZ MAP3K5 MAP7 MCOLN1 MGAT2 MMP7 MMP9 MS4A1 MSMB MSMO1
MYB MYBL1 NEBL NKX3-1 NMU NPC2 NPEPL1 NPY NR2F1 NUCKS1 OAT PAIP2B PAN2 PBX1 PCCA PCP4 PDIA3 PDLIM3 PECR PERP PID1 PLA2G7 PLEKHF2 PON3 PPM1H
PPP2R5C PRKACB PRKAR2B PROM1 PRUNE2 PTK2B PTPRD QPCT RAD23B RAPGEF5 RARRES1 RMND5A RNASE6 RNF43 RPS4Y1 RTN1 RTN3 RUBCNL S100A8 SAT1 SC5D SCD SDC1 SERPINA1 SERPINE2
SERPINF1 SLC15A2 SLC17A3 SLC27A2 SLC39A8 SLC3A1 SLC44A4 SLC5A6 SLCO1B3 SLCO4A1 SNX10 SORBS2 SORL1 SOX9 SPOCK1 SQLE SRC SSX2IP SYBU SYNE1 SYNE2 TACSTD2 TAF15 TARP TBC1D9
THAP10 TM9SF3 TMEM158 TMEM176B TMSB15A TMT1A TNKS2 TPD52L1 TPSAB1 TPSB2 TSPAN13 TSPAN4 TSPOAP1 TSPYL5 TUBA1A UGT2B28 VAV3 VCAM1 VNN1 XYLT1 YKT6 ZBTB18 ZFP36L2
